BCL6 (DataSet_03_025)
Homo sapiens, KnockTF

Method: differential expression after knockdown or knockout of a transcription factor or cofactor; direction is not given

Most changed genes, in the source's order (500):
IL33 CYP7A1 PABPC5 RBM24 TULP2 IGSF5 PLPPR4 CFAP90 PCDH8 DISP2 FIGLA HDX NOD2 IL9 PCSK9 WFDC13 EXTL1 F13B TMEM119 SEMG1 POPDC2 IP6K3 PCDHB2 MYH6 UMODL1-AS1
C9 PTX3 SOST SPMIP2 PCDHB8 DDX4 NPPC FOXB1 SERPINB2 LONRF3 ANO10 OR7A5 REG3G NANOS2 SERPINB4 GYS2 CXCL1 EPHX4 C7orf57 GLRA1 DEFA4 SHISA2 PLGLB2 CBLN2 DCAF12L1
ZMYND15 C20orf173 MYL11 DNAJB7 PSTPIP2 PSG7 ADRA1B DPY19L2P2 NT5C1A ATXN3L ADGRA1 ADGRG7 ZNF629 LOC647323 COMP FOXL2 GPC5 C1orf162 NXPH1 TGM3 INHBE MPIG6B PLA1A FGF16 INSC
THSD7B MXRA8 FMO9P APOBEC1 LRCH2 MICAL2 SPATC1 COL16A1 ADAM6 LPAR4 MLNR GUCA2A DPY19L2P4 PIP MYADML2 C8G SHISA6 FAM81B FKSG29 OTOR OR5K1 DYNLRB2 IFFO2 LINC01590 APLNR
LECT2 TIGD6 MAGEB1 ZNF662 PGGHG HEATR4 DKK1 ANKRD30A TNFSF18 CASP5 KERA TUSC1 CAPZA3 FETUB KCNH1 KRTAP4-5 GPR87 LINC01587 GPX8 GRIK4 GPR61 COL24A1 CCR6 IL17F TAS2R38
CCDC102B TAS2R5 SPHK1 GPAT3 LINC01512 CUBN MB XK NEIL2 CNFN SRPK3 PRDM13 ZNF804B TSPAN8 TRIM6 ZNF99 ZNF154 UBASH3A NPTX2 LAMC2 GCG SFTA2 KRTAP4-4 CTCFL MYH16
DAAM2 ZNF155 LENEP MAGEA11 SLC30A10 IL11 FREM2 PSG11 DLX5 ANXA2P1 DPY19L2P3 KRT23 WNT7A SPOCK1 GZMB SACK1B TLX3 MINPP1 ICAM4 ZNF280A CEACAM19 GPRC6A LOC100134368 HPGDS ZIC2
BCHE RAB6A CSGALNACT1 IL26 KLHL11 ACE2 CCDC141 CAPN11 KRT6A MNDA CCDC140 CEACAM8 GKN2 SLC10A4 IFNA10 AA06 IL12B PLA2G7 LGI1 ZNF750 SLN SPINK13 HYMAI CARD18 MSTN
PNLIPRP2 C9orf57 SLC25A21 GREM1 LHX1 POU5F1P4 DPPA2 RPTN SOX21 SLC16A9 LOC652276 USF1 ALDH1A1 SPRR2G OLIG1 SEPTIN10 LTA ZBBX IVL PIK3C2G TNMD ASB9 NLGN4X SNORD114-3 TTTY11
RNF183 PRAME S100A14 EN2 CACNA1S KCNB2 FOXR2 SLC2A10 DGCR5 PKD2 C11orf40 KCNH6 MYF6 FLJ25758 TMEM158 PPBP IL17D SLC22A1 SEMA3G RGS7 HAVCR1 CD177 HSPB3 KRT16 TSIX
HPR LINGO1 SOX8 ZIC3 ROPN1B KRTAP1-5 USP18 SBSN MIR17HG BOLA1 BBS5 MAGEC3 SERPINF1 FGF20 DYDC2 FAS-AS1 RBPJL DSCR4 P3H3 SPARCL1 KRT31 BOLL ANKRD31 SPATA1 FLJ12825
SLC6A1 BTNL8 PIK3R6 ANP32D C22orf23 HTR1D CST5 IL17A IRX1 ATP8B4 ZBED2 KCNA6 ACTR3C RAPSN OR52A1 DUOX2 KIT PLN FXYD1 EMX2 H2AC4 ACOT12 CPA1 UGT2B17 OR5H1
FAM151A LIN28B KRTAP1-1 ETV2 IFNA7 ALK VSTM1 LIPF APOF TMEM98 B4GALT2 ZGLP1 EMX1 TSPYL6 KCNS3 LYPD1 CORT SLC7A13 DGCR6L C1QTNF4 CARTPT CDH5 TNNT3 PCDHB16 BTBD18
RBPMS2 FOXE1 SCARNA2 CD300LD-AS1 PODXL POU1F1 PPP1R3C MANSC1 TCAM1P CCDC81 IL21 LIPG EVC2 SORCS3 OR8G1 RIT2 NLGN1 PDZK1 VPS37B PLCL1 IL25 C4orf17 AZGP1 ZNF713 SPINK1
RSPH4A KLHL13 TAS2R1 CD28 CDH17 GNG8 SFRP4 TBX15 LINC01530 SLC47A2 OR2B6 PASD1 VGLL2 SPMIP5 SLC4A9 CXCL11 STAR RND3 PCDHGB6 CRYAA MS4A15 COL19A1 HMHB1 CYP2F1 CHRDL1
NEUROG1 MMP3 RAPGEF4 P2RX3 DDX43 TMPRSS4 C17orf67 TMEM88 FIMP1 LCN15 TET2 SLFN12 POM121L9P UPP2 PPARG CXorf58 CNGB3 POU3F2 NKX2-8 BTBD3 POM121L10P LAMA1 OR8B2 ADIG DAZL
DDX25 H4C9 GNGT1 NKX2-3 GIP IMPG1 TMEM125 CNMD LRRC4B LVRN KCNG3 ASZ1 KCNN2 CXCL3 TMEM130 CPN2 OPRK1 CNDP1 TGFB1I1 FPR3 OR5V1 CPB1 KCNJ5-AS1 CXXC4 MGAT4C
SLC4A10 C14orf39 ZNF585B CLRN3 IL15 CALY CDY1 ZNF432 ZNF674 NTNG2 PRPH2 ZP2 ASAP2 LOC100131496 SUGT1P1 SMOC2 NETO2 HHEX ZPBP2 BSN CFI NPTX1 CYP27C1 THEM5 TUFT1
H2BC1 FTHL17 RAD21L1 RNASE6 IFNK PLXNB3 HYAL4 EN1 SYT3 CASP14 CORO2A CNTN6 CLEC4M TBC1D28 TM4SF18 ELOVL4 TMEM213 TSPYL5 FGF13 VEGFC TOX MAGEE2 PANX3 PRR16 PRKACG
MBOAT1 STON1 RASL12 SLC12A1 TMEM163 KLRF1 PRR9 ANO3 F2RL1 ACADL PLP1 PMS2P4 PSORS1C3 MGC16025 DMXL2 P3H4 XKR7 S100P PNPLA1 CIB4 CC2D2B KCND2 ZNF300 IFNA16 GPRASP3
